Methotrexate_A-172
Homo sapiens, Harmonizome dataset Tahoe Therapeutics Tahoe 100M Perturbation Atlas

Methotrexate perturbation in A-172 cell line (Tahoe Therapeutics)

Set type: drug perturbation
Association: gene-drug perturbation associations by differential expression of gene following drug perturbation
Measurement: gene expression by RNA-seq

Increased expression (100):
- TRIO (trio Rho guanine nucleotide exchange factor)
- ABCA1 (ATP binding cassette subfamily A member 1)
- AKAP12 (A-kinase anchoring protein 12)
- SPARC (secreted protein acidic and cysteine rich)
- LOXL2 (lysyl oxidase like 2)
- KCNMA1 (potassium calcium-activated channel subfamily M alpha 1)
- HSP90AB1 (heat shock protein 90 alpha family class B member 1)
- SCD (stearoyl-CoA desaturase)
- FNDC3B (fibronectin type III domain containing 3B)
- APP (amyloid beta precursor protein)
- SPTBN1 (spectrin beta, non-erythrocytic 1)
- NAV1 (neuron navigator 1)
- DLG1 (discs large MAGUK scaffold protein 1)
- CALR (calreticulin)
- FBN1 (fibrillin 1)
- LDHA (lactate dehydrogenase A)
- MYH9 (myosin heavy chain 9)
- PCBP2 (poly(rC) binding protein 2)
- POTEF (POTE ankyrin domain family member F)
- TPM3 (tropomyosin 3)
- COL3A1 (collagen type III alpha 1 chain)
- SEPTIN9 (septin 9)
- SLC39A11 (solute carrier family 39 member 11)
- SETD5 (SET domain containing 5)
- COL5A1 (collagen type V alpha 1 chain)
- SOX9 (SRY-box transcription factor 9)
- RUNX1 (RUNX family transcription factor 1)
- NAV2 (neuron navigator 2)
- FLNB (filamin B)
- SERPINE1 (serpin family E member 1)
- MSN (moesin)
- ZMIZ1 (zinc finger MIZ-type containing 1)
- TPM4 (tropomyosin 4)
- KLF7 (KLF transcription factor 7)
- UBC (ubiquitin C)
- VIM (vimentin)
- HUWE1 (HECT, UBA and WWE domain containing E3 ubiquitin protein ligase 1)
- FLNA (filamin A)
- MYOF (myoferlin)
- AKT3 (AKT serine/threonine kinase 3)
- HDAC9 (histone deacetylase 9)
- ZFP36L1 (ZFP36 like 1 zinc finger CCCH-type)
- PGK1 (phosphoglycerate kinase 1)
- PFKP (phosphofructokinase, platelet)
- MSI2 (musashi RNA binding protein 2)
- NFE2L1 (NFE2 like bZIP transcription factor 1)
- DIP2C (DIP2 acetate--CoA ligase C (putative))
- MCL1 (MCL1 apoptosis regulator, BCL2 family member)
- CD109 (CD109 molecule)
- PKM (pyruvate kinase M1/2)
- PLOD2 (procollagen-lysine,2-oxoglutarate 5-dioxygenase 2)
- LAMC1 (laminin subunit gamma 1)
- BACE2 (beta-secretase 2)
- SLC22A23 (solute carrier family 22 member 23)
- CD46 (CD46 molecule)
- AHNAK (AHNAK nucleoprotein)
- UAP1 (UDP-N-acetylglucosamine pyrophosphorylase 1)
- P4HA1 (prolyl 4-hydroxylase subunit alpha 1)
- MLLT10 (MLLT10 histone lysine methyltransferase DOT1L cofactor)
- PDXK (pyridoxal kinase)
- PLAT (plasminogen activator, tissue type)
- GBE1 (1,4-alpha-glucan branching enzyme 1)
- AUTS2 (activator of transcription and developmental regulator AUTS2)
- ATP13A3 (ATPase 13A3)
- EGLN1 (egl-9 family hypoxia inducible factor 1)
- ZNF292 (zinc finger protein 292)
- OPTN (optineurin)
- ITGB1 (integrin subunit beta 1)
- ENO1 (enolase 1)
- NCOR2 (nuclear receptor corepressor 2)
- IGFN1 (immunoglobulin like and fibronectin type III domain containing 1)
- FAT1 (FAT atypical cadherin 1)
- CANX (calnexin)
- HNRNPA2B1 (heterogeneous nuclear ribonucleoprotein A2/B1)
- CENPF (centromere protein F)
- SBF2 (SET binding factor 2)
- INSIG2 (insulin induced gene 2)
- EEF2 (eukaryotic translation elongation factor 2)
- BHLHE40 (basic helix-loop-helix family member e40)
- MBNL2 (muscleblind like splicing regulator 2)
- TAGLN2 (transgelin 2)
- YWHAQ (tyrosine 3-monooxygenase/tryptophan 5-monooxygenase activation protein theta)
- AGAP1 (ArfGAP with GTPase domain, ankyrin repeat and PH domain 1)
- COL1A2 (collagen type I alpha 2 chain)
- MYADM (myeloid associated differentiation marker)
- ANKIB1 (ankyrin repeat and IBR domain containing 1)
- FNIP1 (folliculin interacting protein 1)
- CDH13 (cadherin 13)
- ELL2 (elongation factor for RNA polymerase II 2)
- OGA (O-GlcNAcase)
- NR3C1 (nuclear receptor subfamily 3 group C member 1)
- NCKAP1 (NCK associated protein 1)
- FMNL2 (formin like 2)
- SQSTM1 (sequestosome 1)
- ESYT2 (extended synaptotagmin 2)
- CTNNA1 (catenin alpha 1)
- L1CAM (L1 cell adhesion molecule)
- AXL (AXL receptor tyrosine kinase)
- CLIP2 (CAP-Gly domain containing linker protein 2)
- ANO6 (anoctamin 6)

Decreased expression (100):
TMSB10, GAPDH, HSPA5, LOX, MT2A, HLA-B, IGFBP3, S100A10, ADAMTS6, CD44, SAMD9, KCNQ5, IFITM3, ACTG1, RRBP1, TPT1, ZC3HAV1, GLIS3, IFI16, RSAD2, CAVIN1, ISG15, PODXL, CSTB, MX2,
SP100, TM4SF1, EXOC6B, FBXL7, RIGI, OSMR, MT1X, MEIS2, VEGFC, HSP90B1, IFITM1, RPS24, BRIP1, ZMYND8, RPL36, RPL28, SLC38A2, HLA-C, RPL35A, BPTF, FUS, IL7R, LGALS1, P4HA2, STK17A,
CCL5, FNDC3A, MYL12A, OASL, PFN1, FTH1, DIRAS3, RIPK1, FBXO11, SLC38A1, RPLP1, JMJD1C, HMGB1, CDK12, IFIT3, DPYD, SAMD9L, S100A4, ATP5F1E, S100A9, BLZF1, CEP112, UGGT2, MAP1LC3B, SPAG9,
HSPB1, CACNA2D3, ZNFX1, RPS19, RPL34, STAT1, TASOR2, RPL12, CKAP4, DYNLT1, RPLP2, IFI6, CENPP, ZNF460, GNB4, UBXN4, CRK, TRPC1, CD99, PHPT1, SH3KBP1, NSRP1, IFIH1, NPR2, PRSS23
